Organism: Homo sapiens
Source: Enrichr library LINCS L1000 Chem Pert
Set type: genes differentially expressed after treatment with a drug or compound
Resource: https://clue.io/

Up-regulated or higher (151):
ANXA11, LHX1, BAP1, HNRNPL, SOX11, FAM107A, LDB3, B9D2, LSM14A, YJU2, RFC2, AQP1, HSPG2, PTK2B, OXSR1, TCERG1, MEIS3P1, RASA1, ATP8B4, ENTREP3, PPIA, SH3BP5, ISG20L2, ZNF839, DNAH9,
SUV39H1, GDI2, CD44, SYNGR3, GRIK1, AMDHD2, NFIB, ADH5, HFE, SOS2, REEP4, OR10H2, BCLAF1, GRK6, ASRGL1, DCN, NR0B2, ELAC2, PTMA, ZNF84, ACTG1, CEP76, NOTCH1, CCL25, CUL9,
ARHGAP35, ZP2, EN1, PTPN21, ARHGAP33, IL22RA1, AKR1B1, ANKRD10, NR4A2, HSP90B1, SLC27A3, PRR15L, KDM5A, NR0B1, ITGB3, SQOR, CARMIL1, CEP131, ZPBP, HBB, C5, MAP2K5, ZRSR2, ZNHIT1, PSMD9,
MPIG6B, VWA7, KLHL21, PLCE1, TWF2, NBR1, MAP2K2, ARL6IP1, CLEC7A, ARHGEF3, BTD, NPRL3, OAZ2, EGFR, BSPRY, ZNF586, MT1G, CYLD, CHD8, COL11A2, DTNA, KLHL26, GCFC2, PHGDH, C2orf42,
HNF4G, LYRM1, FOSL2, SLC19A4P, CLN8, CACNA1D, ZNRF4, PPFIBP2, PRCP, PRPF18, EIF5A, KXD1, ADD3, CDKN1C, CETN1, ZNF93, NCR3, GNL3L, AURKA, REG1CP, AASS, ABCF2, CALM3, ESR1, PTPRF,
HAVCR1, TANC2, TAF4, BFSP2, DNAI2, GPR107, JPT2, ZNF365, LAP3, CAPN10, UTP14A, NPY, TRAF5, MTMR7, UTP25, AP2S1, HNRNPAB, CCDC59, CPD, CHMP1B, ANKRA2, TLCD3A, CDC40, DICER1, ZNF395,
C11orf71

Down-regulated or lower (100):
- GCAT (glycine C-acetyltransferase)
- CCL5 (C-C motif chemokine ligand 5)
- AUP1 (AUP1 lipid droplet regulating VLDL assembly factor)
- ATP6AP2 (ATPase H+ transporting accessory protein 2)
- NPAT (nuclear protein, coactivator of histone transcription)
- TMEM230 (transmembrane protein 230)
- TIMCC (TIM double twin CX3C motif chaperone)
- NR1H2 (nuclear receptor subfamily 1 group H member 2)
- ADSL (adenylosuccinate lyase)
- ASGR2 (asialoglycoprotein receptor 2)
- CYP1A1 (cytochrome P450 family 1 subfamily A member 1)
- LPGAT1 (lysophosphatidylglycerol acyltransferase 1)
- HGF (hepatocyte growth factor)
- RXYLT1 (ribitol xylosyltransferase 1)
- GAS1 (growth arrest specific 1)
- DHRS2 (dehydrogenase/reductase 2)
- CDC14B (cell division cycle 14B)
- NALF2 (NALCN channel auxiliary factor 2)
- ENDOU (endonuclease, poly(U) specific)
- CTNNA1 (catenin alpha 1)
- CAPZB (capping actin protein of muscle Z-line subunit beta)
- NMT1 (N-myristoyltransferase 1)
- ACVR1B (activin A receptor type 1B)
- CLUL1 (clusterin like 1)
- GPX1 (glutathione peroxidase 1)
- LINC01565 (long independently transcribed non-coding RNA 1565)
- AKR1C1 (aldo-keto reductase family 1 member C1)
- DSCR4 (Down syndrome critical region 4)
- MPC2 (mitochondrial pyruvate carrier 2)
- FCGBP (Fc gamma binding protein)
- CLDN18 (claudin 18)
- GNL3L (G protein nucleolar 3 like)
- SKP1 (S-phase kinase associated protein 1)
- FOXI1 (forkhead box I1)
- CYB5B (cytochrome b5 type B)
- INF2 (inverted formin 2)
- SPAG7 (sperm associated antigen 7)
- TAT (tyrosine aminotransferase)
- OXA1L (OXA1L mitochondrial inner membrane insertase)
- EIF1AX (eukaryotic translation initiation factor 1A X-linked)
- EPS8L1 (EPS8 signaling adaptor L1)
- CCND3 (cyclin D3)
- ATF7IP (activating transcription factor 7 interacting protein)
- CHKA (choline kinase alpha)
- ATN1 (atrophin 1)
- IDH2 (isocitrate dehydrogenase (NADP(+)) 2)
- STK10 (serine/threonine kinase 10)
- PCM1 (pericentriolar material 1)
- SKIC2 (SKI2 subunit of superkiller complex)
- CAPNS1 (calpain small subunit 1)
- IDUA (alpha-L-iduronidase)
- IFT122 (intraflagellar transport 122)
- CAPG (capping actin protein, gelsolin like)
- CLEC1B (C-type lectin domain family 1 member B)
- ERG28 (ergosterol biosynthesis 28 homolog)
- NUP210 (nucleoporin 210)
- EID1 (EP300 interacting inhibitor of differentiation 1)
- DPF2 (double PHD fingers 2)
- HMBS (hydroxymethylbilane synthase)
- APOC4 (apolipoprotein C4)
- BCL3 (BCL3 transcription coactivator)
- DSC3 (desmocollin 3)
- FGA (fibrinogen alpha chain)
- SYTL2 (synaptotagmin like 2)
- ADCY2 (adenylate cyclase 2)
- COPB2 (coat protein complex I subunit beta 2)
- LIPA (lipase A, lysosomal acid type)
- ASCL1 (achaete-scute family bHLH transcription factor 1)
- CAPRIN1 (cell cycle associated protein 1)
- KIF22 (kinesin family member 22)
- ENPP1 (ectonucleotide pyrophosphatase/phosphodiesterase 1)
- HBS1L (HBS1 like translational GTPase)
- DOCK9 (dedicator of cytokinesis 9)
- CACNB2 (calcium voltage-gated channel auxiliary subunit beta 2)
- FAM135A (family with sequence similarity 135 member A)
- ALDOA (aldolase, fructose-bisphosphate A)
- FAM163A (family with sequence similarity 163 member A)
- C14orf93 (chromosome 14 open reading frame 93)
- PRB1 (proline rich protein BstNI subfamily 1)
- ING1 (inhibitor of growth family member 1)
- STAMBP (STAM binding protein)
- ASF1B (anti-silencing function 1B histone chaperone)
- HSPA1A (heat shock protein family A (Hsp70) member 1A)
- CDH6 (cadherin 6)
- APMAP (adipocyte plasma membrane associated protein)
- GINS2 (GINS complex subunit 2)
- HLA-DRA (major histocompatibility complex, class II, DR alpha)
- CCL18 (C-C motif chemokine ligand 18)
- FAM174B (family with sequence similarity 174 member B)
- BRCA2 (BRCA2 DNA repair associated)
- TMEM109 (transmembrane protein 109)
- APOA1 (apolipoprotein A1)
- MSH6 (mutS homolog 6)
- APOD (apolipoprotein D)
- FEV (FEV transcription factor, ETS family member)
- CDC25B (cell division cycle 25B)
- GPLD1 (glycosylphosphatidylinositol specific phospholipase D1)
- HHEX (hematopoietically expressed homeobox)
- DGCR6L (DiGeorge syndrome critical region gene 6 like)
- SMNDC1 (survival motor neuron domain containing 1)

Set: CPC006 AGS 6H-parthenolide-20.0
